GSE219154 4 V 2 ASPIRIN HUMAN
Homo sapiens, Enrichr library RummaGEO DrugPerturbations 2025

Study: GSE219154
Set type: genes differentially expressed after treatment with a drug or compound
Resource: https://rummageo.com/

Up-regulated or higher (13):
B4GALNT2, CFAP77, ERCC8, FAM90A20, GJB3, GREM1, LRRC55, NIPAL1, SLC28A2, TBPL2, TRHR, TTLL6, ZNF160

Down-regulated or lower (15):
DMRTC1, FASTK, H2BC12L, IP6K2, NAXD, P3H4, P4HTM, PAXX, RNASEH2C, SLC39A13, SYTL1, TBC1D10C, VILL, ZAP70, ZNF653
